Organism: Homo sapiens
Source: Harmonizome dataset NIBR DRUG-seq U2OS MoA Box Gene Expression Profiles
Set type: drug perturbation
Association: gene-drug perturbation associations by differential expression of gene following drug perturbation
Measurement: gene expression by RNA-seq

Increased expression (5):
- MYL6 (myosin light chain 6)
- VPS4A (vacuolar protein sorting 4 homolog A)
- TRAP1 (TNF receptor associated protein 1)
- ZNF90 (zinc finger protein 90)
- SOHLH1 (spermatogenesis and oogenesis specific basic helix-loop-helix 1)

Decreased expression (1):
- RPS27A (ribosomal protein S27a)

Gene list: BE-07-IS45_1uM
Dose=1uM, Antalarmin, CRHR1 antagonist targeting CRHR1 (Novartis, 177990)
Link: https://pubchem.ncbi.nlm.nih.gov/compound/177990
